Organism: Homo sapiens
Source: Harmonizome dataset Carcinogenome Chemical Perturbation Carcinogenicity Signatures
Set type: small molecule perturbation
Association: gene-small molecule perturbation associations by differential expression of gene following small molecule perturbation
Measurement: gene expression by L1000 assay

Increased expression (6):
TIPARP, FOSL1, MAMLD1, IL1B, IER3, TXNRD1

Decreased expression (7):
ISOC1, KIFBP, HERPUD1, TSC22D3, CPPED1, HEATR1, TCEAL4

Gene set: CRCGN015_MCF10A_48H:B20
dibenz(a,h)anthracene 32.86 um perturbation at 48 h in MCF10A (Carcinogenome)
